Organism: Homo sapiens
Source: Harmonizome dataset LINCS L1000 CMAP Chemical Perturbation Consensus Signatures
Set type: small molecule perturbation
Association: gene-small molecule associations by differential expression of gene following small molecule perturbation
Measurement: gene expression by L1000 assay

Increased expression (236):
ELOVL2, RPS27L, CEP63, LSM6, RNASEH1, FCF1, ZC3H7A, FAS, WWP1, SNX29P2, PEX5L, DMAC2L, GRM7, VCPKMT, FAAP24, GAS2, CLSPN, PANK2, SPG11, MLANA, HSD17B1, PLXNC1, ATRNL1, MC4R, PRND,
EIF3J, KCNK1, STAG1, PCNA, ZMAT3, FRMPD4, LCMT2, LANCL2, RAN, PDE6H, TMOD2, TXNL4A, IVD, NFYB, ASCC3, BMAL2, LPA, KAT6B, NOAZFP, MCF2, NDUFB2-AS1, ALG5, PTPRR, FAM13C, TBR1,
BBIP1, TMBIM4, SMARCE1, LRRC8D, SFPQ, GNL3, TOE1, WARS2, CNOT6, ZNF613, CDH8, GPLD1, SSTR1, TERF1, SLC38A4, CLIC5, VHL, HNRNPH3, PPCDC, ANXA9, LILRA1, DSG2, HNRNPK, AADAC, DMXL1,
TTC31, SCAF11, SMAD2, GYG2, CHMP6, HNRNPR, RAB21, CHTOP, HELLS, CDH18, PIGB, PDS5B, ATR, INHBB, CAPZA1, PTGER3, SLC4A10, CDH9, ERH, SKA1, FEZF2, MRPS28, UQCRB, CDH12, UBXN2B,
NSUN6, KLHL28, ACAA2, GABRA5, FBXW7, ZFAND1, SMCHD1, ZNF804A, ZNF440, MGAT2, BRCA2, CCDC144A, OR11A1, CYP2U1, PCSK6, TEX12, UMPS, MTIF2, HPS5, EXOSC8, TMX1, MBTD1, MARCKS, KPNB1, H2AZ2,
FETUB, NDUFAF1, KNG1, TRIM22, COPS5, AKT1, DOT1L, CADM1, LUC7L2, SLC17A6, ADGB, CMAS, SRSF7, DNAJC2, TFR2, TUSC3, TIGAR, CAMK4, TNFRSF8, NAA35, FBXO24, SIRPA, TIMM17A, UBE2V2, HIGD1A,
ATP5PB, SREK1, XRCC4, DMC1, RAD54B, DKK2, BCHE, VPS13A, FOXD2, MTX2, USP4, FANCI, IPO9, CCIN, STK10, GJA5, LYRM2, RMDN1, PRDM5, ETFA, SS18, SH3TC2, MAP4K5, SLC13A4, OIP5,
DENND5B, CEP192, CCDC198, PPIF, PARPBP, PCDHB8, SLC15A1, CNTN1, DCHS1, BICD1, DST, MSH4, ATXN3L, TUBGCP5, NEMF, ZNF770, NDE1, SNUPN, HNRNPAB, CHRM3, MRPL16, STXBP5L, CEP152, NEK7, FAM13B,
ITGB8, LIMK2, RAD50, UNC45A, CYP3A5, MAP2, RTF1, GAPDHS, CCDC181, VPS54, USP6NL, MBD2, KCNB2, ABCA12, CLEC2D, B4GALT6, KIF24, AKAP11, ENTREP2, THAP9, TUBGCP4, ORMDL2, KCNN2, MYO7B, AP5S1,
ADI1, R3HCC1L, CRISP2, AGL, H2BC11, IL37, CPN1, CETN3, OPA3, ATXN3, AEN

Decreased expression (173):
TBXA2R, LY9, SOD1, ANO10, FAM117A, LMAN2L, RAP1GAP, MYL9, TNFSF13, SPINT2, MAPK13, TCTN1, ARL2, CTNNBIP1, RUSC1, WAS, DCTN3, STXBP1, CSF1, RPL34, PLOD1, SYT2, CEACAM6, GYS1, LDAF1,
CEP104, PHYHIP, FTL, CISH, HLA-DQB2, FIG4, STIM1, RHCE, P4HA2, SLC9A5, MSX1, PDK2, GGT5, CD207, RHAG, TNFAIP3, ALX3, NHERF1, PRLR, CORO1B, EDA, DBH, SERPINB6, POLB, DEPP1,
RRAS, HLA-DQA1, CYBA, NPC2, EGLN1, TPST2, TCL6, CSF2, RENBP, RALY, PIH1D1, VAMP3, ALDH2, HIF3A, DGKD, COX8A, BSCL2, MAN1C1, GAL, ICAM4, CD9, PAPPA2, SULT1A2, HLA-F, MAOA,
FBXO42, NMB, PRUNE1, EPB41L4A, PRDM2, LARP6, DHRS3, PLPP3, RPS11, TCL1B, CLSTN1, GPRC5D, CALCOCO2, B4GALT3, SLC16A3, STX3, SIAH2, CXCR4, GALNT12, CACNA2D2, PRAMEF10, PPP1CA, ANKRD13C-DT, ST14, ZNF467,
PKD1, SNX6, UBE2L6, TINAGL1, USP24, BPGM, PBXIP1, DCTN5, MARK4, GNG11, KCNQ3, SNTA1, SPRING1, FXR2, KLHL26, ZNF280A, BIN1, LTA4H, SPACA9, SYP, BMP2, PPP6R3, KIT, ZNF552, AHCYL2,
SLC9A1, NDRG3, H1-6, AAMDC, POLR2L, DMPK, OGFRL1, VPS4A, CD2, S100A14, RGS16, BCR, MNX1, TMEM51, ATP2B4, LDLRAP1, TBX19, SPATS2, ZNF506, LUZP1, ARHGEF7, UBAP1, TRH, CYBRD1, TRAPPC9,
MTMR14, TCEA2, AMBN, MAP2K3, MT4, MXRA7, MCF2L, HLA-A, DES, AKAP12, GEM, TFIP11, PPP2R5D, TPCN1, OTUB1, STAU1, LTF, CD1C, KCNS3, CRYM, RTN3, PLTP, ASAP3

Set: BRD-K95443593
